Gene set: DGKI
Species: Homo sapiens
Database: Harmonizome dataset LINCS L1000 CMAP CRISPR Knockout Consensus Signatures
Description: diacylglycerol kinase, iota. This gene is a member of the type IV diacylglycerol kinase subfamily. Diacylglycerol kinases regulate the intracellular concentration of diacylglycerol through its phosphorylation, producing phosphatidic acid. The specific role of the enzyme encoded by this gene is undetermined, however, it may play a crucial role in the production of phosphatidic acid in the retina or in recessive forms of retinal degeneration. [provided by RefSeq, Jul 2008] (NCBI Entrez Gene Database, 9162)
Link: https://ncbi.nlm.nih.gov/gene/9162
Set type: gene perturbation
Association: gene-gene associations by differential expression of gene A following perturbation of gene B
Measurement: gene expression by L1000 assay

Increased expression (250):
HSPA1A, XIC, SERPINB5, CD9, GJA1, SOX9, PCNA, GPX2, ADM, GRN, LGALS4, TPM2, JUP, H1-0, TPD52L1, SORBS2, TGFBI, SIK1, MYBPC1, SMC1A, STAT1, IGFBP5, KRT15, HSPG2, AOPEP,
BTG1, MMP9, AREG, RTN2, S100P, CXCL9, AMIGO2, ALDH2, PSCA, LYZ, PERP, KRT13, PCP4, SPRR3, CHAC1, AKR1B10, SLCO4A1, DSG3, CST1, NDRG1, HMGCS2, BMP2, EIF2S3, HEPH, AKR1C3,
KYNU, PKM, NEAT1, SPRY2, CSF2RB, HSPH1, SDC4, EMP1, IL1RN, ACTA1, RIN2, TRIM29, APOLD1, KANK1, INHBB, MID1, FZD10, PLXNB2, ID1, TM4SF1, UTP14A, PFKFB3, HMGA1, MET, POLR2I,
SPOCK1, DMD, PAX5, TM4SF4, NUSAP1, ACD, ZMIZ1, AUTS2, RGS13, TCL1A, EREG, ABCC3, CTSB, PDLIM4, VASP, CANT1, GSDMB, ALDOB, TSPAN8, KRT8, LAMB3, SLC7A5, PSMB2, G3BP1, AKR1C2,
MYL2, SERPINA1, CAMK2N1, FST, ALDH3A1, RIPK4, PDE4DIP, GRINA, TRAPPC3, NR2F6, KLF5, TNNI2, VNN1, TES, ETHE1, GLA, PDLIM5, COXFA4L2, PSD3, SLN, GABRE, KRT14, PXDC1, PCDH9, HS2ST1,
RAB40B, MMD, TMEM14A, TSC22D1, TESC, MYOF, ACTC1, LUC7L3, NTS, DES, GDF15, CLEC10A, CSRP2, INHBA, HSPB7, OLFML2B, PITX1, DUSP3, HSD17B2, MAP7D1, TOB1, SH3BP4, LUM, PDK4, SPRR1A,
TNNC2, CLC, CST4, AOC1, SIRT3, ACTG2, CNN1, MTUS1, PDLIM3, MMP12, KLHL41, MYL1, RRS1, DDX3X, BASP1, FXYD5, CTSV, PRDX1, ITGB1BP1, DSP, CA12, TPI1, CALML3, SPINT1, LEF1,
CRCT1, MYH2, FOXO1, MEST, RNF128, PKP1, CDH17, CEACAM5, POSTN, TGIF1, TM4SF20, MFGE8, NEDD9, EPHA2, CRIP1, SERPINB2, AGR2, GRIA2, TMPRSS4, DSC2, SH3YL1, KRT16, DOCK9, EPS8L2, ANKRD10,
TCAP, SPINK1, GSN, GCNT3, TTN, ABCC1, GOLGA8A, SWAP70, ZBED2, MUC13, COL17A1, F5, AMH, SHC1, ARPP21, PPIB, DSTN, DGAT1, CLTA, GM2A, HNRNPH3, TMBIM1, GSTP1, CDKN2A, AKR1C1,
CTSZ, ABCA2, LGALS3BP, ATF4, MX1, ACTN4, ASAP2, ITGB4, PLK1, RHCG, TSPO, CENPE, SIRPA, KDM5C, CD19, GABRP, GOLIM4, COL6A3, CEACAM1, PLA2G4A, GPI, CCNB1, TGM3, PPARG, ENPP2

Decreased expression (250):
EIF1AY, KDM5D, PROM1, RPS4Y1, STK10, BCHE, TCTA, SERPINA3, PITX3, TMEM255A, FABP7, DDX3Y, GNAS, DHRS7, CASP10, SCGB1A1, HMGCS1, ALDH1A2, LTF, NR2F2, S100A7, SOSTDC1, LAPTM4B, CPVL, PLAAT1,
PRDX2, SERPINF1, KLF2, CXCL8, NVL, ASCL1, PDZK1IP1, AKR7A2, WT1, SPON1, PAK1, MTERF3, ANOS1, KCNS3, CPM, NETO2, PCCB, CCL5, LPCAT1, PNMA8A, RXYLT1, ANXA6, IL13RA2, RAD54B, GPM6B,
SRGN, ARMCX2, PEG3, GYPC, RNASE1, CRABP1, P2RX4, RNF138, NAV3, PLP1, NEFH, SFTPC, EMP3, TRIM36, ARHGAP44, DHCR7, BEX3, LY86, PDZD2, IFT57, DNAJC12, CHRDL1, ISCU, SLC15A2, TMEM45A,
PODXL, ITGA4, MUC4, CHI3L2, CIAPIN1, CXCL12, TXNDC9, EPHA4, ABCA3, SYT1, FXYD6, NAMPT, BLTP2, SC5D, CD320, EMX2, DEFB1, SPARCL1, ACAT1, HPRT1, DHCR24, SCUBE2, NIBAN1, SLC34A2, GYG1,
MSMO1, AQP1, TSEN2, GUCY1B1, SFTPD, CD302, CEP15, IFI16, SEL1L3, ADGRL2, CLGN, SELENOP, SPINK2, RMC1, H2BC12, WWTR1, PARP8, ST6GAL1, XK, SERPINA5, C3, AP3M2, SNX10, VWA5A, CD177,
TCF21, QDPR, FCGR2A, CFB, PDGFRL, WFS1, GALNT6, XPO7, MRPS33, FEZ1, PSAT1, CKAP4, USP9Y, FIS1, VRK3, KAZN, PCSK1, CD300A, NME5, RARRES1, ADGRF5, PAPSS2, IQGAP2, GALNT11, CDH3,
TUBA1A, FCGBP, NOTCH2NLA, TGFBR3, KHDRBS3, TFPI, TENT5C, CLDN10, TSNAX, DDIT3, HOPX, TGM2, LIMCH1, SLC22A4, ESR1, H1-2, SPARC, CSPG5, PGC, MB, RARRES2, TRMT2B, AKR1B1, ISOC1, SIDT1,
DOK5, OLFML3, KRT2, MS4A6A, ARHGDIB, AZGP1, CD48, ABCA8, MAN1C1, LIPT1, SOX11, NINJ2, ALG8, DEGS1, OAZ3, AQP9, BEX1, KLHL23, MYLIP, PRKAR2B, BTG2, SUSD4, MACIR, SQOR, USP10,
TRIB3, LAPTM5, SPAG16, ZNF512B, ADH1B, RASGRP1, THAP10, BNC2, TRIB2, NXN, HOXA5, ASRGL1, RET, PLSCR4, PPP1R9A, SORT1, ACAD8, ZWILCH, SUB1, SELL, COL4A5, WASHC4, DNAJA3, EXPH5, PDGFC,
DNAJC15, FZD3, SORL1, PMP2, CASP8, GRWD1, DRC9, KCNN2, DENND2B, TSPAN5, FAR2, PNMA2, CXCL14, BAD, RFC5, MOCOS, CNIH4, THAP12, CYP51A1, BCAP29, DKK2, GFPT2, HCRTR1, CELF2, GATM
